Gene set: levomepromazine-3701
Species: Homo sapiens
Database: Harmonizome dataset CMAP Signatures of Differentially Expressed Genes for Small Molecules
Set type: small molecule perturbation
Association: gene-small molecule associations by differential expression of gene following small molecule perturbation
Measurement: gene expression by microarray

Increased expression (99):
- ELF3 (E74 like ETS transcription factor 3)
- CDC14B (cell division cycle 14B)
- BMP7 (bone morphogenetic protein 7)
- CYTH3 (cytohesin 3)
- NAB2 (NGFI-A binding protein 2)
- JPT2 (Jupiter microtubule associated homolog 2)
- LDLR (low density lipoprotein receptor)
- RELB (RELB proto-oncogene, NF-kB subunit)
- MMP14 (matrix metallopeptidase 14)
- MMP13 (matrix metallopeptidase 13)
- USP29 (ubiquitin specific peptidase 29)
- GADD45B (growth arrest and DNA damage inducible beta)
- ZSWIM1 (zinc finger SWIM-type containing 1)
- ITPR2 (inositol 1,4,5-trisphosphate receptor type 2)
- OGFR (opioid growth factor receptor)
- SOAT1 (sterol O-acyltransferase 1)
- TNFAIP3 (TNF alpha induced protein 3)
- LSM14B (LSM family member 14B)
- PRPH2 (peripherin 2)
- ING4 (inhibitor of growth family member 4)
- TNFRSF10B (TNF receptor superfamily member 10b)
- TGFB2 (transforming growth factor beta 2)
- SNCA (synuclein alpha)
- GK (glycerol kinase)
- CXCL8 (C-X-C motif chemokine ligand 8)
- CXCL2 (C-X-C motif chemokine ligand 2)
- HDAC9 (histone deacetylase 9)
- NPC1 (NPC intracellular cholesterol transporter 1)
- ICAM1 (intercellular adhesion molecule 1)
- EGR1 (early growth response 1)
- ADAM15 (ADAM metallopeptidase domain 15)
- PTGS2 (prostaglandin-endoperoxide synthase 2)
- EDN1 (endothelin 1)
- TPP1 (tripeptidyl peptidase 1)
- MCTP1 (multiple C2 and transmembrane domain containing 1)
- TAT (tyrosine aminotransferase)
- CST2 (cystatin SA)
- IL6 (interleukin 6)
- PAWR (pro-apoptotic WT1 regulator)
- ZFP36L2 (ZFP36 like 2 zinc finger CCCH-type)
- EFEMP2 (EGF-like fibulin extracellular matrix protein 2)
- ICOSLG (inducible T cell costimulator ligand)
- KRT33A (keratin 33A)
- GABARAPL1 (GABA type A receptor associated protein like 1)
- KLF4 (KLF transcription factor 4)
- SAMD4A (sterile alpha motif domain containing 4A)
- C3AR1 (complement C3a receptor 1)
- ORAI2 (ORAI calcium release-activated calcium modulator 2)
- PICALM (phosphatidylinositol binding clathrin assembly protein)
- EZH1 (enhancer of zeste 1 polycomb repressive complex 2 subunit)
- STC1 (stanniocalcin 1)
- ZSCAN2 (zinc finger and SCAN domain containing 2)
- CCNG2 (cyclin G2)
- IFIT3 (interferon induced protein with tetratricopeptide repeats 3)
- NFKBIB (NFKB inhibitor beta)
- CLIC3 (CLIC family member 3)
- KLHL24 (kelch like family member 24)
- TMEM38B (transmembrane protein 38B)
- CXCL1 (C-X-C motif chemokine ligand 1)
- BIK (BCL2 interacting killer)
- KIAA0319L (KIAA0319 like)
- SRCAP (Snf2 related CREBBP activator protein)
- MNMIP1 (manchette microtubule inner protein 1)
- CDKN1A (cyclin dependent kinase inhibitor 1A)
- FAS (Fas cell surface death receptor)
- IL17RC (interleukin 17 receptor C)
- ANKLE2 (ankyrin repeat and LEM domain containing 2)
- FGFR4 (fibroblast growth factor receptor 4)
- HPCAL4 (hippocalcin like 4)
- IL24 (interleukin 24)
- CSF2 (colony stimulating factor 2)
- TNIP1 (TNFAIP3 interacting protein 1)
- DOCK9 (dedicator of cytokinesis 9)
- MRC2 (mannose receptor C-type 2)
- INSIG1 (insulin induced gene 1)
- PELO (pelota mRNA surveillance and ribosome rescue factor)
- SMPD1 (sphingomyelin phosphodiesterase 1)
- BIRC3 (baculoviral IAP repeat containing 3)
- NPHS1 (NPHS1 adhesion molecule, nephrin)
- LIPE (lipase E, hormone sensitive type)
- ABL2 (ABL proto-oncogene 2, non-receptor tyrosine kinase)
- KRT34 (keratin 34)
- HMGA1 (high mobility group AT-hook 1)
- TAF6L (TATA-box binding protein associated factor 6 like)
- DHX34 (DExH-box helicase 34)
- PKD1L1-AS1 (PKD1L1 antisense RNA 1)
- ANXA10 (annexin A10)
- HEG1 (heart development protein with EGF like domains 1)
- MON2 (MON2 regulator of endosome-to-Golgi trafficking)
- RALGPS2 (Ral GEF with PH domain and SH3 binding motif 2)
- HLA-DOB (major histocompatibility complex, class II, DO beta)
- GYPB (glycophorin B (MNS blood group))
- FGF1 (fibroblast growth factor 1)
- PXDC1 (PX domain containing 1)
- PTPRR (protein tyrosine phosphatase receptor type R)
- VNN1 (vanin 1)
- CTNS (cystinosin, lysosomal cystine transporter)
- SCD (stearoyl-CoA desaturase)
- KLF6 (KLF transcription factor 6)

Decreased expression (95):
HOXC11, SLC10A1, RASL11B, CNTFR, LIMD2, CDON, GPR19, DOC2A, INE1, MRAS, MILR1, TAF15, SCGB2A2, MBNL3, ENO3, ZIM2, NUDT6, MICOS10P1, ELAVL3, ZNF446, GNAT2, ATAT1, CORO7, NPFFR1, TENM4,
OR1D2, MEGF8, ZNF76, COPG2IT1, SLC66A1, ABCC2, TUBA3C, GLS2, CDHR2, SPTBN2, METTL16, KLC2, ANKH, IRF8, OSGIN1, KDM8, DDN, GABRB2, BBC3, CEL, MTMR12, S100A3, CEP41, MC1R, CCDC121,
HSD17B1, KRT86, CD80, MAP2, URB2, H1-3, BCL11B, TCEAL2, LIME1, ADGRB2, ITIH2, EGFL7, LRRC75B, NAALAD2, GJA8, WFDC2, TAGLN3, TESPA1, MTA2, HROB, ZNF268, RPRM, CYP1A1, ETV6, PMCHL1,
EDIL3, FAM120C, H4C1, CUZD1, SLC26A4, GNL3LP1, AGT, SGK2, OR1G1, POLL, MEFV, RAPGEFL1, SLC16A6, KIT, PRR15L, SMARCD3, POPDC2, DNAJA4, NPM3, SCAMP5
